CRCGN009_HEPG2_24H:G18
Homo sapiens, Harmonizome dataset Carcinogenome Chemical Perturbation Carcinogenicity Signatures

withaferin-a 0.62 um perturbation at 24 h in HEPG2 (Carcinogenome)

Set type: small molecule perturbation
Association: gene-small molecule perturbation associations by differential expression of gene following small molecule perturbation
Measurement: gene expression by L1000 assay

Increased expression (49):
TXNRD1, ABHD4, UGDH, MAP7, SMARCD2, HMOX1, CDPF1, HSPA1A, BACE2, ABCB6, H2BC12, INPP4B, P4HTM, HERC6, CBR3, TMEM109, FOSL1, LCN2, RBKS, ABCC5, CCNA1, SQSTM1, RRAGA, KLHL21, CTNNAL1,
GTF2E2, PEX11A, TERT, DIPK1A, MAPKAPK5, RRS1, GCLM, DNTTIP2, RPS6KA1, CHMP6, BIRC2, CYB561, MAST2, TEX10, MCOLN1, ALAS1, KEAP1, MYLK, SLC35A1, PPARG, CCDC85B, SMNDC1, CGRRF1, TATDN2

Decreased expression (48):
LDHD, FIS1, PKIG, HERPUD1, HYOU1, TRIB3, HSPB1, ANKRD10, HMGCS1, PCCB, EPB41L2, PGM1, PCK2, IARS2, MRPS2, INTS3, COG2, ST6GALNAC2, EGF, AKAP8, SLC2A6, TIMM9, VAT1, CCNB2, GNAS,
TCEAL4, COL21A1, TMED10, LSM6, MTA1, TOR1A, ZMIZ1, HMGCR, RFNG, PAFAH1B3, RPS4Y1, DHRS7, C2CD5, OXA1L, ADI1, ZNF274, FGFR4, GET1, NFKBIA, ITIH5, ZNF586, NDN, MAPK13
